LJP009 MCF7 24H-GSK-1059615-10
Homo sapiens, Enrichr library LINCS L1000 Chem Pert

Set type: genes differentially expressed after treatment with a drug or compound
Resource: https://clue.io/

Up-regulated or higher (114):
- CTSK (cathepsin K)
- GAS1 (growth arrest specific 1)
- MT2A (metallothionein 2A)
- MBTPS1 (membrane bound transcription factor peptidase, site 1)
- PKD1P1 (polycystin 1, transient receptor potential channel interacting pseudogene 1)
- SIDT2 (SID1 transmembrane family member 2)
- SEMA3B (semaphorin 3B)
- NOP53 (NOP53 ribosome biogenesis factor)
- CREBL2 (cAMP responsive element binding protein like 2)
- MT1F (metallothionein 1F)
- MT1G (metallothionein 1G)
- PARP6 (poly(ADP-ribose) polymerase family member 6)
- SPATA20 (spermatogenesis associated 20)
- NBPF10 (NBPF member 10)
- ERBB3 (erb-b2 receptor tyrosine kinase 3)
- NPIPA1 (nuclear pore complex interacting protein family member A1)
- MT1H (metallothionein 1H)
- MAP2K5 (mitogen-activated protein kinase kinase 5)
- LAMA3 (laminin subunit alpha 3)
- TPP1 (tripeptidyl peptidase 1)
- NFIL3 (nuclear factor, interleukin 3 regulated)
- CDK5RAP3 (CDK5 regulatory subunit associated protein 3)
- ATP9A (ATPase phospholipid transporting 9A)
- DEPP1 (DEPP autophagy regulator 1)
- SRGN (serglycin)
- MTA1 (metastasis associated 1)
- DDIT4 (DNA damage inducible transcript 4)
- PDK4 (pyruvate dehydrogenase kinase 4)
- WARS1 (tryptophanyl-tRNA synthetase 1)
- TKTL1 (transketolase like 1)
- CD55 (CD55 molecule (Cromer blood group))
- CDK19 (cyclin dependent kinase 19)
- LOC220594
- FN1 (fibronectin 1)
- STX1A (syntaxin 1A)
- SLC5A6 (solute carrier family 5 member 6)
- MXI1 (MAX interactor 1, dimerization protein)
- NPC1 (NPC intracellular cholesterol transporter 1)
- IFRD1 (interferon related developmental regulator 1)
- CCDC92 (coiled-coil domain containing 92)
- KLF11 (KLF transcription factor 11)
- SLC25A36 (solute carrier family 25 member 36)
- FOXO4 (forkhead box O4)
- UFM1 (ubiquitin fold modifier 1)
- ECPAS (Ecm29 proteasome adaptor and scaffold)
- MT1X (metallothionein 1X)
- SQSTM1 (sequestosome 1)
- OPTN (optineurin)
- YBX3 (Y-box binding protein 3)
- ACSF2 (acyl-CoA synthetase family member 2)
- MT1M (metallothionein 1M)
- UPF3A (UPF3A regulator of nonsense mediated mRNA decay)
- FLNB (filamin B)
- N4BP2L1 (NEDD4 binding protein 2 like 1)
- LOC399491
- MT1E (metallothionein 1E)
- PDCD4 (programmed cell death 4)
- SAT1 (spermidine/spermine N1-acetyltransferase 1)
- ITGB5 (integrin subunit beta 5)
- GDF15 (growth differentiation factor 15)
- CCN3 (cellular communication network factor 3)
- COQ8A (coenzyme Q8A)
- RBPJ (recombination signal binding protein for immunoglobulin kappa J region)
- KDM3A (lysine demethylase 3A)
- STC2 (stanniocalcin 2)
- MKRN1 (makorin ring finger protein 1)
- SRPX (sushi repeat containing protein X-linked)
- MMP7 (matrix metallopeptidase 7)
- SELENOP (selenoprotein P)
- MYC (MYC proto-oncogene, bHLH transcription factor)
- N4BP2L2 (NEDD4 binding protein 2 like 2)
- RNMT (RNA guanine-7 methyltransferase)
- CCNG2 (cyclin G2)
- H2AC6 (H2A clustered histone 6)
- IFI6 (interferon alpha inducible protein 6)
- WIPI1 (WD repeat domain, phosphoinositide interacting 1)
- HDAC6 (histone deacetylase 6)
- ABCC3 (ATP binding cassette subfamily C member 3)
- WDR45 (WD repeat domain 45)
- MARCHF8 (membrane associated ring-CH-type finger 8)
- CHGB (chromogranin B)
- MNT (MAX network transcriptional repressor)
- CXCL13 (C-X-C motif chemokine ligand 13)
- MX2 (MX dynamin like GTPase 2)
- CTSL (cathepsin L)
- SLC39A6 (solute carrier family 39 member 6)
- ZFP36L2 (ZFP36 like 2 zinc finger CCCH-type)
- DUSP4 (dual specificity phosphatase 4)
- ATF4 (activating transcription factor 4)
- SH3YL1 (SH3 and SYLF domain containing 1)
- NDRG1 (N-myc downstream regulated 1)
- TPD52 (tumor protein D52)
- TSC22D3 (TSC22 domain family member 3)
- APPBP2 (amyloid beta precursor protein binding protein 2)
- KPNA4 (karyopherin subunit alpha 4)
- FZD5 (frizzled class receptor 5)
- MAFF (MAF bZIP transcription factor F)
- HMOX1 (heme oxygenase 1)
- MT1HL1 (metallothionein 1H like 1)
- SLC7A1 (solute carrier family 7 member 1)
- PTP4A1 (protein tyrosine phosphatase 4A1)
- SMAD3 (SMAD family member 3)
- DUSP5 (dual specificity phosphatase 5)
- LAMB3 (laminin subunit beta 3)
- SETDB1 (SET domain bifurcated histone lysine methyltransferase 1)
- PILRB (paired immunoglobin like type 2 receptor beta)
- SNHG32 (small nucleolar RNA host gene 32)
- LY75 (lymphocyte antigen 75)
- HLA-DQA1 (major histocompatibility complex, class II, DQ alpha 1)
- ANK3 (ankyrin 3)
- LUC7L3 (LUC7 like 3 pre-mRNA splicing factor)
- PSAP (prosaposin)
- QPCT (glutaminyl-peptide cyclotransferase)
- TTC3 (tetratricopeptide repeat domain 3)

Down-regulated or lower (114):
- ABCC6 (ATP binding cassette subfamily C member 6)
- ABCD3 (ATP binding cassette subfamily D member 3)
- ACTG2 (actin gamma 2, smooth muscle)
- ADA2 (adenosine deaminase 2)
- ADIRF (adipogenesis regulatory factor)
- AGT (angiotensinogen)
- AKR1B10 (aldo-keto reductase family 1 member B10)
- ALDH1A2 (aldehyde dehydrogenase 1 family member A2)
- APOC1 (apolipoprotein C1)
- APP (amyloid beta precursor protein)
- ARHGDIB (Rho GDP dissociation inhibitor beta)
- ASCL1 (achaete-scute family bHLH transcription factor 1)
- ATP5MC3 (ATP synthase membrane subunit c locus 3)
- BCHE (butyrylcholinesterase)
- C3 (complement C3)
- C7 (complement C7)
- CA12 (carbonic anhydrase 12)
- CALR (calreticulin)
- CCND3 (cyclin D3)
- CD34 (CD34 molecule)
- CD69 (CD69 molecule)
- CDC20 (cell division cycle 20)
- CEACAM5 (CEA cell adhesion molecule 5)
- CETN2 (centrin 2)
- CIT (citron rho-interacting serine/threonine kinase)
- CLDN10 (claudin 10)
- CNN1 (calponin 1)
- CNN3 (calponin 3)
- COL1A1 (collagen type I alpha 1 chain)
- COMMD8 (COMM domain containing 8)
- COPS4 (COP9 signalosome subunit 4)
- CSRP2 (cysteine and glycine rich protein 2)
- CX3CR1 (C-X3-C motif chemokine receptor 1)
- DHCR24 (24-dehydrocholesterol reductase)
- DHCR7 (7-dehydrocholesterol reductase)
- DHRS2 (dehydrogenase/reductase 2)
- DKK1 (dickkopf Wnt signaling pathway inhibitor 1)
- EFNB2 (ephrin B2)
- ELOVL6 (ELOVL fatty acid elongase 6)
- EREG (epiregulin)
- F3 (coagulation factor III, tissue factor)
- FABP7 (fatty acid binding protein 7)
- FGF13 (fibroblast growth factor 13)
- FGL2 (fibrinogen like 2)
- FH (fumarate hydratase)
- FOLR1 (folate receptor alpha)
- FOXF1 (forkhead box F1)
- FXYD6 (FXYD domain containing ion transport regulator 6)
- GABPB1 (GA binding protein transcription factor subunit beta 1)
- GALE (UDP-galactose-4-epimerase)
- GINS2 (GINS complex subunit 2)
- GPI (glucose-6-phosphate isomerase)
- GPR88 (G protein-coupled receptor 88)
- GPX2 (glutathione peroxidase 2)
- GTF2A2 (general transcription factor IIA subunit 2)
- HIGD1A (HIG1 hypoxia inducible domain family member 1A)
- HMGCS1 (3-hydroxy-3-methylglutaryl-CoA synthase 1)
- HMGCS2 (3-hydroxy-3-methylglutaryl-CoA synthase 2)
- HPGD (15-hydroxyprostaglandin dehydrogenase)
- HSPB8 (heat shock protein family B (small) member 8)
- IDH2 (isocitrate dehydrogenase (NADP(+)) 2)
- IDI1 (isopentenyl-diphosphate delta isomerase 1)
- IGFBP5 (insulin like growth factor binding protein 5)
- ISOC1 (isochorismatase domain containing 1)
- LMNB1 (lamin B1)
- LMO2 (LIM domain only 2)
- LPAR6 (lysophosphatidic acid receptor 6)
- LYN (LYN proto-oncogene, Src family tyrosine kinase)
- MCAM (melanoma cell adhesion molecule)
- MELK (maternal embryonic leucine zipper kinase)
- METRN (meteorin, glial cell differentiation regulator)
- MPC2 (mitochondrial pyruvate carrier 2)
- MRPL40 (mitochondrial ribosomal protein L40)
- MSMB (microseminoprotein beta)
- MYCBP (MYC binding protein)
- NDN (necdin, MAGE family member)
- NDUFB3 (NADH:ubiquinone oxidoreductase subunit B3)
- PCLAF (PCNA clamp associated factor)
- PFN2 (profilin 2)
- PHLDA1 (pleckstrin homology like domain family A member 1)
- PID1 (phosphotyrosine interaction domain containing 1)
- PIN1 (peptidylprolyl cis/trans isomerase, NIMA-interacting 1)
- PITX1 (paired like homeodomain 1)
- PLAAT4 (phospholipase A and acyltransferase 4)
- POLE2 (DNA polymerase epsilon 2, accessory subunit)
- POP4 (POP4 ribonuclease P/MRP subunit)
- PSMD12 (proteasome 26S subunit, non-ATPase 12)
- PXMP2 (peroxisomal membrane protein 2)
- RAB5C (RAB5C, member RAS oncogene family)
- RFC2 (replication factor C subunit 2)
- RFC5 (replication factor C subunit 5)
- RGS4 (regulator of G protein signaling 4)
- RGS5 (regulator of G protein signaling 5)
- RRM2 (ribonucleotide reductase regulatory subunit M2)
- SDC2 (syndecan 2)
- SDHD (succinate dehydrogenase complex subunit D)
- SELENOW (selenoprotein W)
- SERPINA1 (serpin family A member 1)
- SFN (stratifin)
- SKIC8 (SKI8 subunit of superkiller complex)
- SKP2 (S-phase kinase associated protein 2)
- SLC35A3 (solute carrier family 35 member A3)
- SNRNP25 (small nuclear ribonucleoprotein U11/U12 subunit 25)
- STAB1 (stabilin 1)
- TCTN1 (tectonic family member 1)
- TMEM47 (transmembrane protein 47)
- TMSB15A (thymosin beta 15A)
- TSPAN1 (tetraspanin 1)
- TSPYL5 (TSPY like 5)
- TUSC3 (tumor suppressor candidate 3)
- UBE2N (ubiquitin conjugating enzyme E2 N)
- UQCR10 (ubiquinol-cytochrome c reductase, complex III subunit X)
- UQCRFS1 (ubiquinol-cytochrome c reductase, Rieske iron-sulfur polypeptide 1)
- ZWINT (ZW10 interacting kinetochore protein)
